Gene set: Blockade Frizzled7 Intestinal Organoids GSE94159 2
Species: Mus musculus
Database: Enrichr library RNAseq Automatic GEO Signatures Mouse
Study: GSE94159
Set type: genes differentially expressed between conditions of a GEO RNA-seq study

Up-regulated or higher (250):
2200002D01Rik, 2610528J11Rik, 4833439L19Rik, Abcc3, Ablim1, Acbd4, Acot11, Adap1, Agpat2, Agr2, Akr1b8, Alas1, Ankrd40, Ankrd9, Por, Arl8a, Arpc3, Atp2a3, Atp6v0a1, Atp6v0a2, Atp6v1g1, B4galnt3, B4galt1, B4galt5, Bak1,
Batf2, C2cd2l, Camk2d, Capg, Capzb, Casz1, Cblc, Cdh17, Cdx2, Chmp1a, Chmp4b, Chmp6, Ciao2b, Ckb, Cldn23, Cmpk1, Cnnm4, Cpt1a, Creb3, Creb3l3, Ctsc, Cyp2w1, Dcun1d3, Ddit3, Dgkq,
Dnajb2, Dok4, Dtx3l, Efnb1, Egln3, Ehbp1l1, Elovl1, Elovl6, Ereg, Esd, Esyt2, Evpl, Fam110c, Fblim1, Fbxo6, Fdft1, Fdps, Fez2, Fosl2, Frmd8, Gadd45a, Gltp, Gm3052, Gmppb, Gnb1,
Gnb5, Gng12, Gpat3, Gpr39, Gpx1, H2-Q4, H2-Q6, Hmgcr, Hmgcs2, Hnf4a, Hsd17b2, Hsdl2, Ier5, Ifi35, Ifngr1, Ifngr2, Ihh, Irf7, Itga3, Itpk1, Itpripl2, Jak2, Kif1c, Klf5, Krt19,
Lasp1, Ldlr, Leng9, Letm1, Lgals8, Lgals9, Lpin2, Lss, Ltbr, Mab21l4, Mal2, Mall, Map2k1, Map3k11, Mcu, Mea1, Mef2d, Mical2, Mid1ip1, Mlx, Mocos, Msmo1, Mtmr6, Muc13, Mvp,
Myl6, Myo15b, Myo1d, Ndrg1, Net1, Nfe2l1, Nfe2l2, Nhsl3, Nkiras1, Nol4l, Nos2, Nostrin, Oas1a, Id3, Ostf1, Ovol1, Ovol2, P2rx4, Parp4, Parp9, Pcyt1a, Pdlim1, Pgm1, Phgr1, Pias4,
Pitpna, Pitpnm1, Plac8, Plin3, Pllp, Plpp2, Pmvk, Pnp, Pon2, Ppard, Ppp1r15b, Ppp2r5b, Prkcd, Prr13, Rab3gap2, Rap2a, Rbm47, Relb, Rhoa, Rhoc, Rhou, Rit1, Rnasel, Rps6ka1, Rras,
S100a6, Sack1e, Sack1f, Samd8, Sc5d, Scamp2, Sct, Sec24d, Selenok, Sema3b, Sema6d, Serpinb6a, Sertad2, Sgk2, Slc25a20, Slc28a3, Slc35d1, Slc35f6, Slc44a4, Slc52a3, Slc5a8, Slc66a3, Slc9a2, Smad6, Smad7,
Smagp, Sphk1, Sprr2a3, Sqle, Sra1, Srxn1, Stat2, Stx12, Stxbp3, Suox, Tapbpl, Tbx3, Me1, Tcf23, Themis3, Ticam1, Tle4, Tmc5, Tmc6, Tmem106a, Tmem140, Tmem238l, Tmem79, Tmem87b, Tnfaip8l3,
Tnfrsf1a, Tnip1, Tom1, Tor4a, Trim15, Trim30d, Trim40, Trip10, Trp53inp2, Tsc22d4, Tspan13, Tspan15, Tspo, Ttc22, Txnrd1, Unc13d, Upp1, Usp12, Vasp, Vil1, Vstm2l, Vstm5, Xbp1, Zbtb7b, Zzef1

Down-regulated or lower (250):
Ephb4, Tent5c, Ssrp1, Timeless, Tmx4, Dnmt1, Bmp7, Topbp1, Nasp, Angpt2, Maged1, Tbc1d4, Gpx2, Rap1gap2, Cbx2, Zfp503, Pole2, Slc7a2, Trim28, Dcakd, Cited4, Fgfrl1, Rtn4rl1, Galnt12, Lcp1,
Fam20c, Gtpbp1, Pdgfa, Tnfrsf19, Mms22l, Klhl8, Zfp703, Dtx4, Adgrg1, Kcnf1, Mex3a, Foxa3, Frmd4a, Epb42, Trim37, Nup155, Arhgef26, Ascl2, Ddx11, Psmc3ip, Map3k15, Rassf4, Ncapg2, Fam174b, Rpa2,
Ercc6l, Bzw2, Phf21b, Saxo6, Nsd2, Mcm4, Parp1, Vwa2, Tubb5, Gm4631, Stra6l, Nup210, Patz1, Cdt1, St3gal1, Nav1, Cbx3, Nup85, Sox9, Pik3ap1, Morc2a, Mpzl1, Lfng, Xrcc5, Arhgap20,
Amigo1, Rpa1, Ptch1, Mmachc, Pms1, Rfc1, R3hdm1, Tfap4, Pik3r1, Jaml, BC021891, Cep78, Supt16, Nanp, Ergic1, Lrig1, Cep68, Prps2, Gls2, Ubr7, Ptpro, Tns3, Bex4, Usp49, Soat1,
Aqp1, Mreg, Pds5b, Mcm2, Slc12a2, Xndc1, Atad2, Exo1, Trim27, Sema4c, Mta1, Skp2, Chaf1b, Adam11, Hnrnpr, Uck2, Zdhhc14, Msh6, Tubgcp2, Uhrf1, Tada2a, Trp53bp1, Wdr76, Paics, Msi1,
Nup107, Zfp629, Mcm3, Dtl, Pla2g5, Shmt1, St3gal3, Ipo9, Cdca7, Prdm16, Mtr, Scml4, Mbnl3, Hunk, Dscc1, Cachd1, Bex1, Lgr5, Pcna, Mis12, Arhgap39, Tgif2, Foxa2, Usp1, Cse1l,
Mybl2, Sorcs2, Wdhd1, Tti1, Tmem39b, Myb, Pms2, E2f1, Elp3, Cnnm3, Gas6, Zkscan17, Zfp13, Wnt3, Rbbp7, Rfc3, Impdh2, Ephb3, Neurog3, Etv6, Rbbp4, Mcm6, Nup205, Pabpc4, Hat1,
Rbm38, Mecom, Fignl1, Nedd9, Slain1, Six5, Slc29a1, Rnf150, Ppp1r1b, Rgmb, Slbp, Slfn9, Fam222a, Fen1, Cdk4, Cttnbp2, Cdk2, Naa40, Nap1l1, Cdca7l, Iqsec1, Suv39h1, Pold3, Wee1, Mcm5,
Nudt5, Ankrd10, Paxip1, Klf15, Chek1, Psip1, Ccne1, Pde3b, Efna3, Dna2, Repin1, Msh2, Cbx6, Scn2b, Nopchap1, Nup133, Ptprd, Vgll4, Ints7, Sin3a, Etv5, Matr3, Kctd14, Cd320, Impa2,
Gramd1a, Exosc8, Tiam1, Ccdc3, Alms1, Rgcc, Rgma, Etaa1, Smarcc1, Irf2bp1, Palb2, Afap1l1, Sp5, Spata13, Nfix, Tfpi, Slc14a1, Cdc6, Elmo1, Chaf1a, Tmem131l, Smpd4, Pla2g4a, Jade2, Esrrg
